Organism: Homo sapiens
Source: Harmonizome dataset CMAP Signatures of Differentially Expressed Genes for Small Molecules
Set type: small molecule perturbation
Association: gene-small molecule associations by differential expression of gene following small molecule perturbation
Measurement: gene expression by microarray

Increased expression (99):
- RUNX1 (RUNX family transcription factor 1)
- ETS2 (ETS proto-oncogene 2, transcription factor)
- KYNU (kynureninase)
- PTPN18 (protein tyrosine phosphatase non-receptor type 18)
- CATSPERZ (catsper channel auxiliary subunit zeta)
- EFNA3 (ephrin A3)
- SLC7A6 (solute carrier family 7 member 6)
- CYP51A1 (cytochrome P450 family 51 subfamily A member 1)
- MMACHC (metabolism of cobalamin associated C)
- PTK6 (protein tyrosine kinase 6)
- GJD2 (gap junction protein delta 2)
- TLN2 (talin 2)
- SSX2IP (SSX family member 2 interacting protein)
- LY6G6C (lymphocyte antigen 6 family member G6C)
- RAMP3 (receptor activity modifying protein 3)
- TRIM29 (tripartite motif containing 29)
- TTC3 (tetratricopeptide repeat domain 3)
- CDKN1C (cyclin dependent kinase inhibitor 1C)
- CUEDC1 (CUE domain containing 1)
- B3GALT4 (beta-1,3-galactosyltransferase 4)
- TMEM97 (transmembrane protein 97)
- HLA-G (major histocompatibility complex, class I, G)
- NCR2 (natural cytotoxicity triggering receptor 2)
- TES (testin LIM domain protein)
- POLD4 (DNA polymerase delta 4, accessory subunit)
- AMBRA1 (autophagy and beclin 1 regulator 1)
- CLIP2 (CAP-Gly domain containing linker protein 2)
- ANKRD12 (ankyrin repeat domain 12)
- MAPK11 (mitogen-activated protein kinase 11)
- FSD1 (fibronectin type III and SPRY domain containing 1)
- ZNF609 (zinc finger protein 609)
- RRBP1 (ribosome binding protein 1)
- PVR (PVR cell adhesion molecule)
- FARSA (phenylalanyl-tRNA synthetase subunit alpha)
- NTHL1 (nth like DNA glycosylase 1)
- SIGLEC15 (sialic acid binding Ig like lectin 15)
- TRA2B (transformer 2 beta homolog)
- MED12 (mediator complex subunit 12)
- CDC42BPA (CDC42 binding protein kinase alpha)
- ENTREP1 (endosomal transmembrane epsin interactor 1)
- SIRPA (signal regulatory protein alpha)
- BDH1 (3-hydroxybutyrate dehydrogenase 1)
- H3C8 (H3 clustered histone 8)
- NTRK3 (neurotrophic receptor tyrosine kinase 3)
- SLC38A7 (solute carrier family 38 member 7)
- PLEKHO2 (pleckstrin homology domain containing O2)
- CHD3 (chromodomain helicase DNA binding protein 3)
- KDM4D (lysine demethylase 4D)
- ZNF75D (zinc finger protein 75D)
- EXOSC7 (exosome component 7)
- PDE4DIP (phosphodiesterase 4D interacting protein)
- TNFRSF10B (TNF receptor superfamily member 10b)
- HLCS (holocarboxylase synthetase)
- MAPK10 (mitogen-activated protein kinase 10)
- CD2BP2 (CD2 cytoplasmic tail binding protein 2)
- EIF2AK1 (eukaryotic translation initiation factor 2 alpha kinase 1)
- ACAN (aggrecan)
- NSUN5P1 (NSUN5 pseudogene 1)
- CDK5RAP2 (CDK5 regulatory subunit associated protein 2)
- PSMC2 (proteasome 26S subunit, ATPase 2)
- DXO (decapping exoribonuclease)
- PTGDS (prostaglandin D2 synthase)
- MYO9B (myosin IXB)
- C21orf91 (chromosome 21 open reading frame 91)
- MAP2K5 (mitogen-activated protein kinase kinase 5)
- WSCD1 (WSC domain sialate O sulfotransferase 1)
- OAS3 (2'-5'-oligoadenylate synthetase 3)
- GDPD5 (glycerophosphodiester phosphodiesterase domain containing 5)
- HYAL3 (hyaluronidase 3)
- HMOX2 (heme oxygenase 2)
- KCTD2 (potassium channel tetramerization domain containing 2)
- SLC38A12 (solute carrier family 38 member 12)
- ERN2 (endoplasmic reticulum to nucleus signaling 2)
- VPS13D (vacuolar protein sorting 13 homolog D)
- MVK (mevalonate kinase)
- CIZ1 (CDKN1A interacting zinc finger protein 1)
- CRTC1 (CREB regulated transcription coactivator 1)
- CPA4 (carboxypeptidase A4)
- CXCL9 (C-X-C motif chemokine ligand 9)
- TTLL4 (tubulin tyrosine ligase like 4)
- SMG5 (SMG5 nonsense mediated mRNA decay factor)
- MAST4 (microtubule associated serine/threonine kinase family member 4)
- DCUN1D4 (defective in cullin neddylation 1 domain containing 4)
- GNAQ (G protein subunit alpha q)
- NUDT3 (nudix hydrolase 3)
- PECR (peroxisomal trans-2-enoyl-CoA reductase)
- UBTF (upstream binding transcription factor)
- POLR2F (RNA polymerase II, I and III subunit F)
- SIGIRR (single Ig and TIR domain containing)
- TMED9 (transmembrane p24 trafficking protein 9)
- FAM89B (family with sequence similarity 89 member B)
- ZKSCAN5 (zinc finger with KRAB and SCAN domains 5)
- RBM47 (RNA binding motif protein 47)
- ZSCAN26 (zinc finger and SCAN domain containing 26)
- MTF1 (metal regulatory transcription factor 1)
- SREBF1 (sterol regulatory element binding transcription factor 1)
- ARF3 (ARF GTPase 3)
- TSKU (tsukushi, small leucine rich proteoglycan)
- PISD (phosphatidylserine decarboxylase)

Decreased expression (100):
SMURF2, ZNF239, UBE2NL, TMEM165, TAF1A, PLA2G12A, DNAAF2, ORC6, STXBP1, GTF2F2, ERBIN, POMGNT1, TTC13, NET1, C1D, TSPYL4, ACADM, KLF10, CHORDC1, HACD2, THUMPD1, SHCBP1, GJA1, JRKL, TBX3,
DOCK1, FGFBP1, SLC19A2, TRHDE, DMTF1, ACTR6, SFMBT1, MRPS15, STAM, MEX3C, KIAA0753, NAP1L2, CPOX, CXCL6, PIK3C2B, LACTB2, HERC2, CRYBG3, MAD2L1, VASP, PRELID3B, ACAP2, CSGALNACT2, LGMN, NECTIN3,
SHTN1, DIP2A, TVP23B, GCLM, SP3, ABCD3, PCMTD2, NEMF, ENTR1, DPYD, PAQR3, PKD2, RPRD2, CLASRP, CDKN1A, PIGK, ZNF652, PABPC3, RAP1GAP2, APIP, ESF1, TSEN2, SAR1B, TMEM106B, ZNF143,
FBXO5, FAM50B, SGMS1, KTN1, SDHAF3, FNBP1L, DAAM1, AHR, EAPP, CDC42SE1, TEAD1, DMXL1, SLC25A24, CASP7, GINS1, PROCR, ACTL6A, LYPLA1, DCK, RLIG1, ITGAV, PDCD10, DNMT1, SRBD1, UBXN2B

Gene set: methotrexate-1957
